# Prednisolone-184 mg/kg in Water-Rat-Heart-3d

Organism: Rattus norvegicus
Source: Enrichr library DrugMatrix
Set type: genes differentially expressed in rat or human cells and tissues after a compound
Resource: https://ntp.niehs.nih.gov/drugmatrix/

Up-regulated or higher (260):
Rgs2 Slc25a30 Pdlim5 Cpt1b Dusp2 Psmd2 Slc4a4 Lzts2 Magt1 Slc25a4 Ppp1r18 Papola Bzw2 Cox10 Clic5 Rhot1 Ints13 Acsl1 Sorbs2 Cdh13 Slk Retsat Glod5 Ldb3 Txlnb
Tubb4b Penk Sert1 Plpp3 Etf1 Capn15 Id3 Ppargc1a Yme1l1 Tsn Sdhb Ube2g1 Stt3b Kmt5a Inpp4b Anp32a Hmga2 Rtn4 Rgs5 Srrm2 Ttn Egln1 Pnpla2 Hdac5 Pxmp4
Babam2 Lman1 Cisd2 Cd36 Cipc Palm2akap2 Map3k12 Zbtb7a Klf4 Oxr1 Ccdc47 Hipk2 Ehd4 Psma4 Vdac2 Serpina3c Cavin1 Pccb Hadh Adora3 Tsc22d4 Usp7 Efnb3 Cxxc5 Tmed2
Ptpn11 Acadvl Sars1 Usp2 Ahdc1 Prkaa2 Ivns1abp Rhoa Gatad2a Cdc42 Hmgn3 Mcee Tnpo3 Ier2 Utrn Fth1 Ctnnal1 Nf1 Efr3a Zcchc7 Adprhl1 Secisbp2l Ngdn Myadml2 Bhlhe41
Inhbe Rpp14 Chst10 Hspa5 Ppp3ca Plaa Trio Atp1b1 Tmed7 Slc35f5 Pde4b Mef2a Hp PMF31 Nptxr Kcnk3 Ak3 Tmem14c Dyrk2 Slc25a20 Wdr37 Mrpl16 Mrpl45 Dst Rnf166
Ptgds Baat Cox17 Acaa2 Rrad Kdm5b Mrpl28 Hectd1 G0s2 Fitm2 Irf2bpl Med1 Nfib Adipor2 Mrpl17 Casq2 Rpl12 Desi2 Eif3a Mylk3 Afg3l2 Csde1 Brd2 Rxrg Sf3b2
Cpd Trappc5 Mypn Atp2b1 Aifm1 Apoc1 Rai14 Ptp4a3 Mrpl43 Tmem126a Trrap Clic2 Acadl Ncoa1 Acat1 Dynll2 Nlgn2 Dnajb9 Zranb2 Gda Mrpl18 Junb Hspa8 Mpp1 Asxl1
Zfp36l1 Rabl6 Sertad2 Msl2 Txnip Cul5 Bmpr2 Tcp1 Tor1aip1 Mtdh Alkbh3 Lamp2 Fos Vps51 Ccng1 Cops4 Psmb7 Prkar2a Ndufa5 Pabir1 Gpatch8 Rac1 Galnt2 Wbp1l Ndrg4
Arhgef12 Scn7a Klf6 Rock2 Abcc4 Cpne3 Kcna2 Dapk1 Hrg Pecr Popdc2 Gpr21 Alb Ankmy2 Tfam Hacd2 Tmem256 Socs2 Cacna2d1 Acadm Slc6a8 Tacr1 Sc5d Coq9 Scn4a
Ube2j2 Fitm1 Klf7 Hip1 Arl6ip5 Msi2 Copz1 Ddx24 Creg1 Mtmr9 Ddx6 Cnot7 Stat3 Camk2g Myo9b Mgat3 Rbm25l1 Mmp2 Pcmtd2 Lias Ccdc86 Abcc1 Rcor1 Ccnt2 P4ha1
Slc25a52 Klf9 Lrp6 Banf1 Ddc Tmem65 Abi1 Ube2b Psmd4 Cdk19

Down-regulated or lower (340):
Abcf1, Abra, Acads, Acta1, Acta2, Actn2, Adam15, Adamtsl4, Agrn, Akr1a1, Akr1b1, Akt1, Amfr, Anapc5, Anxa1, Ap2m1, Araf, Arf4, Arhgap21, Arid2, Arl2bp, Atf3, Atp5f1a, Atp5f1c, Atp5f1d,
Atp5mc1, Atp5mc2, Atp5mf, Atp5pb, Atp5po, Atp6v1f, Bcap31, Bmal1, Bri3, Btbd1, Btf3, C1h11orf58, C1qbp, Calm2, Calm3, Casq1, Cav1, Cavin2, Cavin3, Ccdc80, Ccn2, Ccni, Cd63, Cd74, Cdv3l1,
Cep85, Cfl1, Chpt1, Churc1, Cisd1, Clta, Cltc, Clu, Cnn3, Coa5, Col4a1, Col4a5, Col5a1, Col6a1, Col6a3, Cops9, Coq7, Cox5a, Cox6a2, Cox7a2l, Cox7b, Cox8b, Crat, Cryab, Csrp1,
Csrp3, Cuta, Dcn, Degs1, Dek, Dennd2b, Dennd5a, Doc2g, Dot1l, Dram2, Dsp, Dstn, Dus1l, Dusp3, Dynll1, Ece1, Eef1b2, Eef1g, Ehd1, Ehd2, Eif2s2, Eif3h, Eln, Esam, Etfb,
Fabp4, Fbln5, Fech, Fermt2, Fh, Fhl2, Fkbp1a, Gabarap, Gadd45a, Gnb1, Gpx3, Grn, Gstp1, Guk1, Habp4, Hcfc1r1, Hhatl, Hk1, Hmgb1, Hmgn1, Hnrnpk, Hopx, Hprt1, Hrc, Hsbp1,
Hspb6, Hspb8, Htra1, Htra3, Hypk, Ibsp, Icam2, Idh3a, Ifngr1, Igfbp5, Immt, Ivd, Kank1, Kdelr2, Kiaa1191, Klhl41, Pnp, Lama4, Lamb1, Lamtor1, Ldaf1, Ldha, Ldhal1, Ldhb, Lgals1,
Lmcd1, Lmod2, LOC100910973, LOC685548, LOC690109, Ltap1, Ltbp4, Luc7l2, Macrod1, Man1c1, Mdh2, Mfap5, Mfge8, Mgp, Mlip, Mrfap1, Mrpl27, Mrpl4, Mrps30, Mrps35, Myadm, Mybpc3, Myh9, Myl3, Nap1l4,
Ndfip1, Ndufa3, Ndufb11, Ndufb5, Ndufb7, Ndufb8, Ndufs2, Ndufs6, Ndufs7, Ndufv2, Nedd4, Nedd8, Nek7, Nfe2l1, Nid2, Nisch, Nme2, Nnt, Nop10, Nptn, Nrep, Ostf1, Paqr6, Pcbp1, Pcolce,
Pde4dip, Pdlim1, Pdlim3, Perp, Pgam1, Pgap6, Pgk1, Phospho1, Pkp2, Plcg1, Plec, Pln, Plxnd1, Pnrc1, Pnrc2, Polr2f, Pon2, Postn, Ppp1r3c, Ppp2cb, Ppp2r1b, Prdx1, Prdx2, Prkar1a, Prph,
Psmb4, Psmd12, Ptgis, Pth2r, Pts, Pttg1ip, Pxdn, Pxmp2, Rab11a, Rab6a, Rack1, Raly, Ramp2, Ran, Rbm39, Rcan2, Retreg1, RGD1561181, Rheb, Rhoc, Rnase4, Rnpep, Rpl10, Rpl23, Rpl29,
Rpl32, Rpl35a, Rpl39, Rpl6, Rps10, Rps11, Rps15, Rps17, Rps20, Rps3a, Rps5, Rps6, Rps8, Rpsa, Rraga, RT1-Da, RT1-DMb, Rtl8a, S100a16, Scn1b, Sdcbp, Sdhd, Selenof, Selenoh, Selenow,
Septin2, Sesn1, Sh3bgr, Shank3, Shisa5, Slc25a3, Slc38a2, Slc4a1ap, Sln, Slpi, Smad5, Smim7, Smyd2, Snx3, Sod1, Sorbs1, Sox18, Sparc, Sparcl1, Spink8, Sptbn1, Stard7, Stmn1, Sub1, Tagln2,
Tcp11l2, Tgm2, Tgoln2, Timm8a1, Tle5, Tln1, Tmcc2, Tmem134, Tmem50a, Tnfrsf12a, Tnni3, Tpm1, Tpm4, Tppp3, Tpt1, Trak2, Tsc22d1, Tsc22d3, Tspan12, Tuba1b, Tubb5, Txn1, Ucp2, Ugp2, Uqcrc2,
Uqcrh, Vdac3, Vegfa, Vegfb, Vim, Vps29, Wdr1, Wdr13, Wsb2, Xirp1, Ybx1, Ybx3, Ywhag, Zeb1, Zfp638
